Gene list: LJP007 HCC515 24H-GSK-1059615-0.37
Species: Homo sapiens
Database: Enrichr library LINCS L1000 Chem Pert
Set type: genes differentially expressed after treatment with a drug or compound
Resource: https://clue.io/

Up-regulated or higher (46):
ACTN1, AGR2, ALDH1A1, ANK3, ANPEP, AUTS2, C2CD5, CCN2, CD9, CDH1, CDH11, CENPE, CTSZ, DDX3Y, EAPP, EFNB2, EIF1AY, GLG1, H2AC6, HDAC6, IFITM1, IGF1R, KDM5D, LDOC1, LEPROT,
NEDD9, NNMT, PCYOX1, PDGFC, RBM3, RNASE4, RPS4Y1, RTN1, SELENBP1, SELENOP, SERPINA1, SIK1, SOX4, TCIM, TFAP2A, TGFBR2, THAP11, THBS1, TTC3, VCAM1, WNK1

Down-regulated or lower (37):
DNAJC9 RRM2 SYNM AGPAT5 CHST2 SERPINB2 SCGB2A1 HSDL2 KANK1 SPINK2 ATG3 NPEPL1 SCD MRPS16 RND3 XIST S100A7 PCOLCE2 ITM2A SDC1 RRAGD CCND2 S100A9 FKBP11 HPGD
MZB1 ASS1 IGFBP3 PRAME PROM1 MMP3 MGLL TMEM158 CD38 NIBAN1 CCL2 SCUBE2
